Organism: Homo sapiens
Source: CM4AI KOLF21J CRISPRi Gene Perturbation Atlas, Harmonizome

Up-regulated genes (254):
VKORC1L1, TDRD9, SLC4A1, PTPRH, SP7, IL36R, PARP16, TRIML1, INTS13, TMEM204, AADAT, VWCE, CLEC2A, AP2M1, ACTA1, TSPAN19, LCN15, SDHC, MAN1A2, ACKR1, ZNF845, MYO16, LYZL4, RHCE, ZNF729,
OR52K1, RNASE9, KLRF1, TMEM63A, SIAH3, PLCH2, TAS2R43, HLA-DQB2, TNFSF9, CSE1L, GSTT2B, CHRND, CABCOCO1, FBXL20, HHLA2, SUCLG1, PRG4, NKPD1, HDAC6, CD300A, JMJD6, OR1L6, IGFBP5, MTDH, PRSS41,
CCDC90B, NEURL3, TMEM88, KRT86, KCNJ1, FOXG1, BRMS1, SERPINC1, NIPAL4, CD177, CCDC83, CRYGN, PARVG, SLC36A3, ZMYND12, LRP1, MYEOV, FIMP1, CLEC4G, NR3C2, ZFR2, MAB21L1, SYCP2, WFDC1, FRK,
C7orf57, HLA-DMB, SPATA3, SACK1A, UBE2U, TTC22, FCN3, USP26, RASGRP3, GOLGA8B, MPP4, SPMIP10, AKR7A3, SPINK4, PCBP3, GLT6D1, PCDH7, CCDC187, RAMP3, PELP1, RAPGEF6, ARX, C9, ACTG2, ASAH2,
GRIN3B, CCER2, MAS1, TSLIG3A, MS4A1, CACNG3, CCDC87, DUT, PLEKHG7, PLP1, BTNL8, PDCD1LG2, DMP1, CYP24A1, MAP1LC3C, OR52N4, DNAH12, GNA14, TRPV6, ZAN, NEK1, ARHGAP9, DEF6, ART1, NKX6-1,
WNT2, HRH4, SPRR2A, PCDHGA12, CELA1, LRRC26, ATP1A4, SLC4A9, MEPE, PGA5, REN, FMO1, AK7, SLCO2B1, LRRC71, CPO, TCIM, TRPC7, NHLRC4, CFAP276, GC, KYAT3, SCN3A, TEX38, CCNB3,
PLGLB1, OR10G3, NEFL, GALNTL5, DNAAF8, KLK3, OR2AT4, OR2A7, ZNF446, PIGV, RAPSN, WIPF3, NUP107, TMEM235, BCL11A, TACSTD2, PDPR, GNG8, PIK3C2G, LMX1B, WNT5A, FZD1, ISL2, UBA7, PEX5L,
SCARF2, AKR1B15, LIMS3, CAPN9, EBF2, TTC24, ADAM29, CRB1, BRINP2, SRSF5, TAS2R1, CYP20A1, VWA3B, UBAP2L, SRPK1, LRRC36, RNF17, LRRC38, EVI2A, ACRBP, DNAH2, SMIM31, C2orf42, EMP1, GOLGA6L4,
SBSN, LY86, CFAP65, GPRC6A, MIA, GLYR1, HCRTR1, FAM24B, PKIB, CFAP54, AIPL1, PTRH1, C20orf202, ARMCX2, NYAP2, ZNF593OS, CDH5, QTRT2, FOSB, FYB1, SLC39A8, VILL, MPZL3, FRMD5, OR9Q1,
GRHL3, AQP1, PPP2CA, KLK5, EXD3, TMPPE, ZNF280D, SCN3B, F7, TMPRSS13, LRRC72, UCP1, F2, PIGM, IP6K3, ASPG, GAS6, IGIP, TMCO5A, ASCL3, KLLN, SIX1, TRPM8, PRELP, CNTNAP1,
GALNT15, H3C14, SLC35D3, BIK

Silenced gene: C8orf76
